BRD-K70642949_GSK-2334470_MCF7_24_h_0.04_um
Homo sapiens, Harmonizome dataset LINCS L1000 CMAP Signatures of Differentially Expressed Genes for Small Molecules

Set type: small molecule perturbation
Association: gene-small molecule associations by differential expression of gene following small molecule perturbation
Measurement: gene expression by L1000 assay

Increased expression (37):
- UGCG (UDP-glucose ceramide glucosyltransferase)
- TFAP2A (transcription factor AP-2 alpha)
- TENT4A (terminal nucleotidyltransferase 4A)
- SLC38A1 (solute carrier family 38 member 1)
- MUC4 (mucin 4, cell surface associated)
- SMAD3 (SMAD family member 3)
- C2CD2 (C2 calcium dependent domain containing 2)
- IL7R (interleukin 7 receptor)
- ST6GALNAC2 (ST6 N-acetylgalactosaminide alpha-2,6-sialyltransferase 2)
- SERPINB9 (serpin family B member 9)
- TNFSF10 (TNF superfamily member 10)
- PXMP2 (peroxisomal membrane protein 2)
- TGFBI (transforming growth factor beta induced)
- ADGRG2 (adhesion G protein-coupled receptor G2)
- ETS2 (ETS proto-oncogene 2, transcription factor)
- PSCA (prostate stem cell antigen)
- MMP10 (matrix metallopeptidase 10)
- CCR7 (C-C motif chemokine receptor 7)
- BASP1 (brain abundant membrane attached signal protein 1)
- ABLIM1 (actin binding LIM protein 1)
- SH3BGRL (SH3 domain binding glutamate rich protein like)
- MAN1A1 (mannosidase alpha class 1A member 1)
- TRIB2 (tribbles pseudokinase 2)
- PRKAR2B (protein kinase cAMP-dependent type II regulatory subunit beta)
- EVI2A (ecotropic viral integration site 2A)
- KCNK1 (potassium two pore domain channel subfamily K member 1)
- BLNK (B cell linker)
- ACKR3 (atypical chemokine receptor 3)
- IKZF1 (IKAROS family zinc finger 1)
- CREB1 (cAMP responsive element binding protein 1)
- PRDX2 (peroxiredoxin 2)
- NRIP1 (nuclear receptor interacting protein 1)
- 1060P11.3
- IGHM (immunoglobulin heavy constant mu)
- RTN1 (reticulon 1)
- TMPRSS3 (transmembrane serine protease 3)
- SST (somatostatin)

Decreased expression (27):
- SFTPA2 (surfactant protein A2)
- COL3A1 (collagen type III alpha 1 chain)
- NIBAN1 (niban apoptosis regulator 1)
- VDAC1 (voltage dependent anion channel 1)
- ADGRL2 (adhesion G protein-coupled receptor L2)
- TBX2 (T-box transcription factor 2)
- SELENOP (selenoprotein P)
- VPS28 (VPS28 subunit of ESCRT-I)
- ABCA3 (ATP binding cassette subfamily A member 3)
- IGF2BP3 (insulin like growth factor 2 mRNA binding protein 3)
- COL9A3 (collagen type IX alpha 3 chain)
- ITM2A (integral membrane protein 2A)
- HSPB8 (heat shock protein family B (small) member 8)
- MTCL1 (microtubule crosslinking factor 1)
- CHST2 (carbohydrate sulfotransferase 2)
- FABP7 (fatty acid binding protein 7)
- SFTPB (surfactant protein B)
- CRYAB (crystallin alpha B)
- ISG15 (ISG15 ubiquitin like modifier)
- MALL (mal, T cell differentiation protein like)
- TYRP1 (tyrosinase related protein 1)
- LMO3 (LIM domain only 3)
- PTP4A3 (protein tyrosine phosphatase 4A3)
- KAT6B (lysine acetyltransferase 6B)
- APOE (apolipoprotein E)
- ALDOA (aldolase, fructose-bisphosphate A)
- LIMCH1 (LIM and calponin homology domains 1)
